CRCGN015_HEPG2_48H:M07
Homo sapiens, Harmonizome dataset Carcinogenome Chemical Perturbation Carcinogenicity Signatures

norethynodrel 100.3 um perturbation at 48 h in HEPG2 (Carcinogenome)

Set type: small molecule perturbation
Association: gene-small molecule perturbation associations by differential expression of gene following small molecule perturbation
Measurement: gene expression by L1000 assay

Increased expression (1000):
REM1, PLCH2, AK5, PTPRN, TRIM13, HTR6, KLK5, CELA2B, ICAM5, SATB1, SARM1, KCNA1, TAGLN3, ARMCX4, PFKM, GPR132, DGKB, APOL5, ARHGEF9, PIK3CA, PRKCE, HPCAL4, TMEM40, CRYBA4, KRT83,
GPR162, LDOC1, PHF13, KLK1, FRMPD4, BEST2, GHSR, ZNF175, CA7, NYX, AIPL1, UNC13A, CNGA1, RIMS1, GHRH, AP4M1, TRPC4, UBE2L6, ZNF415, ARHGAP22, BTBD8, PCLO, KIF26B, APOBR, SLC8A2,
GPR63, TUSC3, INSL5, CEBPD, ACVRL1, SSBP2, CCT8L2, OPRD1, AANAT, CDC50B, CABP1, CRYBB1, NMBR, CRELD2, ASIC2, PRSS16, TCP10L, CCDC169-SOHLH2, ARMCX5-GPRASP2, FFAR3, ADRA2B, CACNG3, CHST4, SLITRK2, FGF5,
OPN1MW3, ZNG1A, SLC9A3, IQSEC3, DNAI4, RTL8A, SCN3B, ENTREP2, GPR15, DOC2A, PSORS1C1, EMX1, KISS1, TMEM8B, PITX3, TAAR5, DRD5, IQSEC2, VENTX, SEPTIN5, SLC2A4, JHY, CCDC71, SYP, GRIK4,
CHD6, MAPK11, PDYN, CAB39L, NHERF2, ZBTB3, GFRA4, ADGRF1, HOXC5, SRI, PPIL6, KIAA0319, KCNJ5, MMP23B, ADCYAP1R1, SEMA7A, VTCN1, DRD1, XDH, CSRNP3, AP3M2, FAM90A1, CRYBA2, WNT7A, DSE,
BMP10, PNLIPRP1, ADAM30, IL23A, ATRNL1, KLK15, CEP15, KCNA10, CCRL2, RPS6KA6, CD200R1, PARD6A, PRDM9, RLN2, PRDM12, PRMT8, GCNT4, ARPIN-AP3S2, GRM5, ANKS1B, SLC15A3, CABP2, MYO16, RAB43, KCNH1,
NECAB2, CDH9, IMPG1, B3GALT2, KCNC4, MEAK7, EGF, ST7L, S100A5, PRKCG, STARD8, PNMA3, GPRC5D, SLC28A3, CALHM2, ARL4C, CAMK1D, IFNW1, LRRC49, LDAF1, NFKBIL1, MGAM2, GRIN2B, STYK1, PRRG2,
SHC3, MLNR, TRHDE, SEMA6B, MYH4, DOC2B, SORCS3, CLDN7, TP73, PDE1B, HRH2, FSCN2, NPHP1, GNA15, RAB36, AGAP2, ATP8B3, JPH3, HTR1E, TNNT1, TAS2R3, ELAVL4, EPHB1, SCN2A, NALF1,
CNKSR2, IL25, DNAJB5, LDHB, CACNG2, WNT6, DIPK2B, GRAMD1C, SPATA17, NHERF4, PIK3R5, DPF1, PLA2G2F, GFM1, ZNF215, OR10H3, TAS2R1, TRIM11, AKAP5, KCNB1, ZPBP, CACNA1C, CAMKV, IRF6, FRMPD1,
ST6GALNAC5, OTUD7B, TLR3, HHLA1, HUNK, PRKG1, STXBP5L, SLC24A4, ETV7, TEF, MS4A12, PCDHA9, AVPR2, THEMIS2, MOCS1, MYO15A, TFDP2, ADAMTS8, CLDN8, RIMBP2, NDUFAF5, TRPV5, EFNA2, FGF23, TERT,
PDE6B, HSPB3, ONECUT1, GRM7, POU6F2, STIMATE, TULP2, MOGAT3, THRB, FAM246A, INA, MSI1, HCN4, TEX13A, SLC7A4, DYRK3, CACNB3, TULP1, ATOH1, CFAP69, B3GALT5, BRME1, WDR7, CLDN14, TSKS,
AMPD1, ARMCX1, GIPR, VPS35L, TREH, GJA5, KIR2DS2, ALX3, PRSS50, LINC02854, TUT1, PTGIR, RBPJL, DUSP21, B3GALT1, SPEG, LFNG, CD22, SHCBP1L, A4GNT, SLC5A2, IL1RAPL2, DOT1L, TYW2, FUT1,
BSN, AQP8, MYF5, KIR2DS4, EDN1, IL12RB1, INSRR, PPP1R13B, WRNIP1, S1PR2, NR5A1, DGKI, HESX1, TSHZ2, CCL7, RARG, RAB40A, GUCA2B, KIR3DL1, ZNF221, RBP3, KCNQ3, HIC1, TPH1, ACTL6B,
DNAH6, DLGAP2, OR3A3, PCDHA10, BRSK2, NRGN, AJAP1, SIGLEC8, HROB, FGF22, ZNF250, NPBWR2, HDGFL3, NPVF, CAPN11, CDK5R2, H2BC17, PCDHB8, H2AP, PDE12, KCNJ4, ASIC4, VSX1, MSR1, FEZF2,
SIGLEC6, PROP1, FABP6, IFT54, FAABTP, NEUROG3, DYNC2H1, PCDHGA10, RASL10A, SHANK1, ACR, P2RX3, GPR32, NEK11, GPR27, PNLIPRP2, OR3A2, SLC34A1, TAS2R13, NXPH4, CASS4, ZNF350, H2BC11, FRMD1, KCNN1,
SSTR2, CATSPERH, ZNF93, EXOC6B, NPY4R2, KIF24, C5AR2, IL1B, ATP2B3, ERVMER34-1, OR3A1, EFNB3, PRKAG2, KCNB2, PID1, UPK1A, FLT4, TBX6, ZFPM2, TBXA2R, HDAC9, OR10J1, TMEM143, MTMR10, KCNJ1,
TMSB15C, TREX2, ZBED2, SH3TC2, SPIN2A, PMFBP1, DUSP28, TAF5L, RTP4, AMIGO2, LINC02210-CRHR1, ALOXE3, EID1, ARHGEF4, GABRA3, FAM131B, DRD2, OR12D3, PCDHGA1, POU3F4, LIN7B, ADAM8, KCND2, RPL39L, PRSS23,
NOVA2, GPRIN1, SLIT3, PGK2, CXXC4, AGPAT4, CALY, TRPC6, JMJD4, CCDC33, PTK2B, SEC14L4, FNDC8, CHRM5, EPS8L1, GCG, TLL2, LBX1, NTNG2, CALCR, DNAI1, TAS2R4, EXD3, GPR85, KCNQ4,
GJA3, DTX2, GJA8, PRAMEF10, MROH9, VPS50, CARD14, RUNDC3A, MRM1, CHRNG, OR11A1, SPAM1, SIGLEC9, RASL11B, SCN3A, MOB3B, CFAP43, MAP3K13, FSD1, GBX2, KRT32, GPR6, DNAH9, PKDREJ, EHF,
PLEKHG5, ZBTB7C, HOXD12, OTOR, PRKAR2B, CRYGA, ST8SIA3, DIPK1A, CMKLR1, TMEM223, SLC1A7, KRTAP2-3, CDK5, GNAT1, RGS14, AGK, SERPINI2, ZNF155, GUCY2F, ETV2, PGM5, OR2B2, PTMS, UGT1A8, SCN8A,
RSPH14, NCR1, PDHA2, DNAJC17, VGLL1, LRRN2, GUCY1B1, FOXD3, MLLT1, FSHR, PNMA8A, DCX, NFIX, CRX, HCRTR1, LOC102725023, CIBAR1, GNGT2, ZNF35, TAB1, OR2J3, NPR1, SDK2, OR1G1, GRIN2A,
CCIN, PEX5L, ERBB4, COQ8B, HSFX2, CINP, NGF, CHRNA6, THSD4, TAS2R7, NTSR1, GJA9, CACNA1F, OPN1SW, ANKRD37, ANO2, PGBD5, OR2W1, TRIM49B, PDE6A, AP1S1, SLC18A3, SACK1E, CRMP1, FGF3,
PRKX, NXPE4, USP29, CYP2A13, PSENEN, HTR1A, NKX2-5, OR1A2, OR2H2, SARS1, PCDHGB5, CORT, EMILIN2, NTN3, GABRG2, RXFP3, HES2, PCDHGA11, CDKL1, SCN4A, BBS9, RAD21L1, SSTR4, TTC22, BARX1,
CDH20, DOP1B, TNFAIP8L2-SCNM1, FKBP6, MMP27, FBXL7, NCS1, SPTBN2, NRDE2, EMC10, KRT3, ADCY10, EPHA7, DNAJC28, ADAM29, RAC2, GPR68, KIAA1614, RHBDL1, RNF17, IER5, ELOA2, IAPP, KCNG2, LMX1B,
ETV3, SPEF1, SAMD14, MC5R, KCNS3, GK2, GFOD2, CAPN1, RAPGEF4, NME5, TAS2R16, BAIAP3, SLC17A7, GPR137, PSPN, ZFP2, PITPNM3, ACTL8, RNLS, SLC35C1, TRHR, PAQR5, GRPR, FAM153A, PTGDR2,
ARL4D, PRAMEF13, ITGA8, ADRA1B, GALR1, PDE4A, CPLX3, SYN2, AGTR2, FMNL3, CAMK2A, CEP41, NPAS1, SPI1, CACNA1E, ADGRB2, CAPN9, CNPY4, SCNN1D, TNFRSF6B, FAT2, DENND2A, NXPH3, MMP2, GHRHR,
NNAT, CHRM2, PTPRT, GABRG3, LYZL6, TEX15, MC2R, B3GALT4, H2BC3, SNAP91, GNG3, IL9R, SHB, TIMM22, VWA7, CDKL3, PVRIG, SLC30A4, PILRA, LEFTY1, MILR1, PGP, SSX1, RFX1, TIMM50,
ARL15, CNGA3, KIAA0408, CCDC134, ZNF257, MORN1, KCNE1, SLC28A1, SOSTDC1, BET1L, FKBPL, KCNMA1, GABRB3, MC3R, MAPRE3, ZSCAN9, RIMS3, PRLH, AMBN, FOXL1, RUSC2, KCNQ2, LRRTM4, KCTD12, SNCB,
B3GNT4, ZNF331, USH2A, ZNF467, GPR25, ZNF613, H4C7, MSRA, TMEM158, KCNG1, LGALS13, POU1F1, RIMS2, BEX4, TEX11, TAS2R9, GNGT1, FLNC, BTG4, KRT12, CLXN, ARHGAP15, INS, SLC6A5, UBQLN3,
TSNAXIP1, TBCEL, ADAM11, MYH15, SPAG8, MASP1, BUB1B, CELA2A, MAMLD1, GAGE1, XCR1, PGAP4, DTX3, KIAA0513, RADX, CD300C, LY6H, EPN3, FOLR3, POU3F3, PRR15L, FGF20, EFNA5, ST8SIA5, GOLGA6B,
SPMAP2, FOXB1, OR7A10, PARP8, SNCG, OR1E1, NACAD, OCM2, PCDHB6, DAGLA, COL19A1, SLC9A2, PCDHA3, PTP4A3, GNAO1, CAMK1G, RAB3A, OAZ2, S1PR5, PAX4, MAGIX, BICDL1, H2BC15, CPLANE2, IFNA5,
EFNA3, UCP1, TEX12, NCR3, SLC12A5, PHEX, PYY, CDH22, PLEKHH3, FCER1A, FGF12, TSPAN12, RFX3, FOXG1, TMEM265, GPR75, GABRA4, GPR19, FN3K, CIAO3, ELL, SV2A, DLEC1, ABHD8, GNRHR,
LY6G6C, KREMEN2, MYO3A, PCDHA6, TBX4, NR1H2, PHF24, SLC16A8, IFT27, CCDC177, TDRKH, GUCA1B, HMX1, GHR, CHRNB4, TBX5, PBOV1, TTC9, PAX1, MCHR1, SIRT4, FSHB, GH2, TRPV6, LRRK1,
DRP2, GPR153, ADCY2, ANKRD6, PACS1, AP3B2, MPIG6B, NPFFR1, TTYH1, CNGB1, PAPOLB, VRTN, SLC12A1, SEMA5A, DIRAS2, SLC22A2, PSG2, AKAP6, HSD17B1, TNFSF8, PREX2, SPATA6L, KIF1A, GPRIN2, CRHR2,
GTPBP10, SPRYD7, OVOL3, TIGD6, UCP3, TIMP2, ZNF154, TUBA4B, PSME3IP1, GPR176, KLK14, HTR7, KCNF1, GRK4, IFT56, UBQLN2, OR2H1, MS4A2, SLFN12, PRH1-TAS2R14, NXF3, NPAP1, MARK1, RFPL1, SUSD4,
ADAMTS12, ARF3, TNFRSF8, GPR21, SEC14L5, IFNA1, VIPR1, TNFSF9, ACE, GALNT8, ARHGEF38, TSPAN2, GPR173, ZNF701, MAGEC3, IL1RAPL1, TREM2, VHL, ACSM1, SPINT1, ADAM21, FBXO41, PPARD, IKZF4, LRTM1,
BUB1B-PAK6, GATA1, PLAAT2, EFNB1, KIRREL1, DNAH2, CDH8, CCDC121, CD101, PTPN6, ELMO3, PRDM8, ZNHIT2, SCN2B, ASCL3, MAP3K7CL, TPSD1, RAVER2, MUC1, HOXA6, HAO1, PAPSS2, TESK1, NFATC4, CDADC1,
CMA1, ADCYAP1, ADRA1A, TTC23, ZNF688, MMP24, SCN10A, KANK3, BRS3, GSC2, ZNF157, ZIM3, GEMIN8, BDKRB1, CYLC1, GUK1, CYSLTR2, TACR2, ZNF710, MSTN, PPIAL4H, EPX, PTPN7, GRIA3, MIER2,
GRIK3, SERPINB2, CD300A, PLSCR2, GRAPL, MAPK12, POMC, MORC1, TANC2, PURG, MIMS2, NIPAL3, ZNF804A, GP9, OR1D2, GABRA5, TSC22D3, BNC1, CAMK4, PRRG3, ARMC7, GUCA2A, CRYBG2, BFSP2, ARHGAP8,
NEUROD6, PTGS1, TIPRL, LARP6, CDCP1, PTPRR, HTR2C, TSHB, TNFSF11, KCNH6, DLGAP1, CETN1, PDE6H, CCDC181, AKT3, GLRA1, CLBA1, EIF3G, GNAT2, RTL8C, CAMK2B, PTGS2, RPGRIP1L, BAMBI, FICD

Decreased expression (1000):
RPS4Y1, ANXA5, ALDH1A1, RHOB, S100P, ETFB, SKIC2, HMGA2, APOH, APOA2, GDF15, AHSG, APOB, APOA1, ITIH2, AGMAT, NFIL3, AMBP, CEBPA, ABCC2, AKT1, OXA1L, PPP2R3C, GPC3, C5,
MCUR1, RSAD1, CASP7, LYZ, KDM3A, PROS1, ASPSCR1, APOC3, SEC23A, SCAND1, CHMP4B, EZH2, ACIN1, PCBD1, SERPINC1, APOE, ANKRD10, SERPIND1, IST1, ZDHHC6, RNASE7, MAP4K4, ZBTB35, ARGLU1, ID2,
PTCD3, YTHDC1, FBXO7, CHPT1, IPO4, MTTP, RBM6, RPS6KA3, APOC1, HPD, IBTK, ANP32B, TFB1M, TRAM2, CASC3, ODAM, COL9A3, SLC25A13, ORM2, DDX5, SRP54, ORM1, HLF, PLOD1, MGST2,
PPM1D, RBP4, FKBP3, UBP1, NNT, SSUH2, TRPC4AP, SESN1, EML4, NCOA4, IL17RB, YTHDF1, PHKB, GMDS, RNF220, CNDP2, COMMD3-BMI1, IQGAP2, EHBP1, PEBP1, MBNL3, C1GALT1, RNASE4, WDR43, CTSH,
FGG, SULT1A2, HACD2, CLTC, LYSET, CTNNAL1, B4GAT1, RPN2, IGF2R, MTPAP, IGFBP1, FASTKD5, ABCE1, PIEZO2, FTL, SIRAL2, LUC7L3, SPOP, ARFGAP2, FOXRED2, PYCR1, STK25, CNNM3, NHERF1, PRPSAP1,
CHKA, MEX3C, NCK2, NPIPB5, SSR1, ANKRD17, ZBTB24, RETSAT, AUH, NEMF, MRPL12, SUPT16H, SH3BP4, CD320, NCOA6, LBR, APOM, PRPF39, PGC, TAF11, UCKL1, SLC19A2, MRPL19, SREK1, B2M,
BST2, ANKRD40, IGF2, RBM39, RPS6KB1, POLA1, ASGR1, NCBP3, USP8, TLCD3A, CSK, AFG3L2, ADI1, ATG9A, CSE1L, SERINC1, EIF5B, SEMA3B, COCH, VIL1, CPB2, TIMM13, DYNC1H1, CRYZ, PRDX1,
ZMPSTE24, AKIRIN1, FNBP4, NPR2, SCAF8, GRSF1, RBM28, FGB, ASGR2, BMS1, PRMT5, THAP11, PFAS, ZNF189, MCM3, ASDURF, LRPPRC, SLC16A6, TXLNA, RPL36AL, FGA, DHRS2, A1CF, GOLPH3, ABCG5,
PPP1R8, ABCB6, TM9SF1, HDAC1, TLE1, KRT10, CRLF1, ATP6V1G1, TUBD1, SLC47A1, FBF1, STOM, SS18L1, STAM, CLPX, TBP, SNX5, CIDEB, HNRNPR, NEDD8, SIAH2, ASCC3, PUM2, VAT1, NOL8,
HADHB, TBC1D4, PNN, SEC31A, RBM14-RBM4, EIF1AY, TIA1, SLC35D2, ASXL1, PROM1, PM20D1, REV3L, SLC43A1, ENDOG, IARS2, CNRIP1, PSPC1, BICD2, CTSA, TXNDC5, CEBPZ, RBM25, PARP4, FXN, YIF1A,
MARCHF7, SMG8, MPHOSPH10, KIF5B, GALE, PIPOX, TPX2, GCSH, TTC28, DGKD, CAPN7, DUS1L, SECISBP2, TMEM135, ARL5A, PDZK1, UQCR10, CEMIP2, HNRNPA2B1, MZT2B, ZCCHC8, DUSP9, ANG, ESF1, FRS2,
TRIAP1, PLIN2, RAB4A, P4HB, PECR, PCYT2, SLC35H1, STX16, HSPA5, LGR4, WDR33, SAA4, BZW1, MICU2, SEC61B, ACSS3, KDM5D, FAM8A1, GAA, MRPS7, CCNA2, ZNF556, SORD, TM9SF2, SNX24,
ACTG1, LYRM1, NFS1, TBCB, NQO2, SERINC5, ACY1, RPS27, CCT3, MED23, PPM1H, MSX1, XPO1, SRSF2, ITCH, CRYL1, SLC7A6, SPTLC1, ATP7B, ZC3H7A, CMC2, CNPY2, GID8, CPPED1, SLC17A9,
OGFOD1, SAC3D1, YAP1, POLR2B, SDR39U1, PDLIM1, NCOA3, KIN, IGFBP4, UBE4A, TGFBR2, SEC16A, TSR1, ENOPH1, YME1L1, SLC22A5, TMEM185B, SLC27A2, ZBTB11, CFI, PAK1IP1, PABPN1, ALG8, NEK9, INPP5A,
CDIPT, RETREG3, SLC39A6, DDX3Y, COX15, TARBP1, GPATCH8, ERLIN1, PIK3C2A, CLK4, TMX1, HSD17B7, MRFAP1L1, SNF8, SACS, PSMB1, MRPL23, MRPS2, HNRNPDL, ALDH18A1, DKK1, CYP27A1, MTIF2, ZMYND11, PARN,
HNRNPF, WDR12, UQCC1, VDAC1, PREB, ETNK1, VPS54, ZNF266, TMEM87A, RIOK2, C3, ANAPC1, CD99, PHF10, ATP5F1E, ATMIN, BLVRA, SIGMAR1, NT5C2, RPS27L, SULT2A1, HSPE1, SLC5A6, CPVL, PPP2CA,
F5, AIMP1, RBM10, SPHK1, LRP5, NR0B2, TJP2, NIPSNAP1, ZNF518A, UBIAD1, PPID, ATP5PD, NDUFB1, MBIP, SCFD1, NACC2, EMC6, TOR1AIP1, ELOVL2, OSBPL9, STX17, DDX46, SPTBN1, PLK1, GOLGA4,
GALNT2, CCS, DAZAP1, GCFC2, CCNJ, SLC22A3, EIF3B, SERPINA7, NAA35, CDK4, GIPC2, DDX19A, RNF114, F7, CPNE1, HADHA, RELN, SPATA20, SERPINA3, STAMBP, NELFCD, CSTF1, TESC, MTUS1, HERPUD1,
JARID2, ANP32E, PANK2, EDF1, LCAT, ZNF593, PYGL, WDR6, PAAF1, EAPP, RAB5IF, LGR5, ANAPC5, XYLT2, SLC38A6, SERPINF1, KANSL1, SOBP, DAAM1, RBM15, CD164, NPC1, TF, JMJD1C, MEMO1,
BCLAF1, UTP20, STAT3, NAP1L4, SECISBP2L, DCPH1, CAPZB, RBBP6, RABGGTB, IDE, CTR9, SEC24A, SLC39A14, SLC38A10, PPP6C, ITPRID2, RPS15A, SLC2A8, IGF2BP2, NPC1L1, CLCN5, PMPCA, HSPD1, TERF2IP, RMND1,
SRSF9, AKR1D1, UNKL, POP5, SLC25A2, BMP4, TRIM28, SFPQ, POTEF, FABP1, SHCBP1, DDB2, QDPR, TOMM6, PTPRG, PPP1CA, NUBPL, SH3D19, TSPAN3, USP1, BIRC2, SMPD4, HLA-A, CEP85, HEATR3,
ORC6, HDDC2, NUP43, NIP7, GLRX, THOC2, MRPL46, RPS13, ATP6V0E2, COPB1, FAM53C, AKAP8, RGN, TRIM26, SEC23IP, RTRAF, LARP4, CEP43, GMPR2, KIF1B, NECAB3, DCXR, VCP, HELZ, GK,
C4BPB, SLIRP, SPAST, SMIM10L1, CYP1A1, SNAPC1, RPS29, CDK6, TSPAN14, CTDSP1, SBNO1, ATAD2B, CHSY1, SRSF3, ZMAT3, RBM5, KIF20A, NAE1, JPT1, XPA, TBCA, MATN3, SAE1, RANBP9, SERBP1,
FGL1, NUP210, CAPNS1, RPL27A, LOC112694756, TULP4, MZT2A, HAUS4, SYNGR2, NSMCE4A, KPNA2, ATP1B1, TNFRSF10B, HHEX, TSTD2, RDH11, PHYH, NDUFA10, POLG2, PSMA3, HDLBP, NRBF2, RPRD2, FKBP10, CKAP5,
ACSF2, RANBP2, MAGED1, FLVCR2, ISCA1, CCT7, NT5C, MARCKSL1, URM1, CHUK, GGNBP2, DNAJC10, NAGPA, CRK, COQ2, DDB1, GUF1, BAZ1A, PSME2, ZHX2, TRIP12, SIRT7, UGGT1, HNMT, HSP90AA1,
SUB1, GCNT1, PRKAR1A, SF3B1, DMAC2L, RPS26, BRD7, CST3, ZNF443, GLDC, FOXN3, ASF1A, DNAJC5, OTUD3, PSMB5, GLG1, CLOCK, SLC41A3, PCMTD2, TIMM9, MUL1, KIF14, AXIN1, C2CD5, GYG2,
LANCL1, PPIG, HEXIM1, KMT5B, BCAS3, SOAT2, RPP38, LAMP2, SOAT1, UPF3A, LOC128125822, ECHS1, MCM10, REV1, UTP18, WAPL, NISCH, SNX6, P3H1, LASP1, TENT5A, PIGH, GCH1, AAR2, TMEM123,
BLMH, GTPBP6, CAPN3, MDN1, DHRS11, RNF144A, SHOC2, PMF1-BGLAP, MTO1, ZNF106, CEP76, GRB14, TBX3, NOP56, DHTKD1, NUP98, CRY1, SREBF1, YTHDF2, DENND5A, BHMT2, LRBA, RPS27A, RDH14, BECN1,
LARS1, U2SURP, GTF2H5, HMOX1, EPB41L2, MYO5C, PRPF3, KAT7, DMAC2, YRDC, ABCF3, TIMM10B, NOL7, PDF, SMC5, ARFGAP1, PCK2, SUMF2, LPGAT1, CARM1, PLAGL2, PRP4K, MRGBP, ITIH3, SEMA4D,
MTG1, MMP24-AS1-EDEM2, MED13, PIGF, ETV4, TGFBI, MAGED4B, ZFYVE16, SLC35B1, NDRG3, HNRNPK, SRRM1, TPCN1, APMAP, SACM1L, UBB, GATA4, SMPDL3A, PEG3, PEPD, ACOX2, TGFBR3, HEATR1, GEMIN2, ECHDC1,
CDR2, HACD1, YWHAB, APPL2, TGOLN2, VTN, ARFGEF2, STAU1, MOAP1, FOXK2, METTL17, TYR, LAMC1, CORO1C, TOR1AIP2, PIR, CYTH1, POGLUT2, GOLGA8A, LIN7C, ZBED1, PIGG, WAC, PDE3B, PUM1,
ADGRG6, PIP4K2A, BAG2, GIGYF2, ATP5MC1, ADPGK, IMPA2, ABCB4, USF2, ZNF587, HIBCH, ASAP1, DONSON, IMMT, MED24, CENPA, GJB1, APLP2, CERS2, NCSTN, HNRNPH2, ZEB2, MRS2, MNAT1, NFKBIA,
MPC1, GRID1, NME1, COLGALT1, RFK, KRR1, DLK1, AUP1, EIF4A3, DDX1, MRPS18B, ACSL3, SLC25A46, MYC, SRPRB, IKZF5, NELFB, ASAP3, ISCU, LAMB1, ACOT2, LIPC, TFPI, SUV39H1, RNMT,
ARHGAP12, DDTL, GNPAT, RMDN1, DNMT3B, JTB, PFN1, CCND1, BNIP2, CCNL2, PCYOX1, EIF4E, SUN2, MAPK6, SRSF6, PTPRM, AURKA, DPM1, LGALS3BP, PRPF8, HNRNPM, ZNF24, TOP2A, PSMD3, ELF2,
MIS12, SPAG9, PDCD11, ATP13A1, NOLC1, E2F6, ADGRA3, ATP5F1A, GPBP1L1, SEPTIN2, VKORC1, CMPK1, LOC127933115, TMEM267, FAM168B, DIXDC1, NSMF, MTDH, HNRNPU, CTCF, CCDC59, ELAVL1, RCBTB1, ACSL1, NPLOC4,
BLTP3B, MLANA, RPS6KC1, ARL6IP1, THTPA, XPO6, REXO4, PSME1, CDK19, FLNA, JADE1, SRSF10, SMCO4, CENPX, GLT8D1, LCMT2, EWSR1, POGLUT1, GADD45GIP1, MTR, DNAJC9, AGAP4, CRTC3, NOL11, SMAD2,
TKFC, DSN1, UQCRC2, ERBB3, UBA2, CHD1, IDI1, HSDL2, PPP4R3A, POLR1A, PHB1, NCBP2, NT5DC2, GOLGA6L9, HKDC1, PISD, WDR11, UFM1, TMT1A, CCL20, IVD, IMPA1, PXMP2, ATP1B3, SET,
SMC6, TOP2B, PEX13, SPG7, ASAH1, SEPHS2, HP1BP3, TFF1, PSMD7, FN3KRP, UBC, VWA1, A2M, COASY, RPL23A, MGA, RMND5A, EMC8, NANS, POLR2D, RBBP4, UPF2, LMAN2L, GCNT3, CENPN,
BPHL, CCDC6, NASP, RPLP1, NELFA, ALAD, TPGS1, XPC, AGR2, LOC128031832, GALK1, LIME1, UAP1L1, CTSB, PIGB, TIPIN, INPP5F, NRIP1, ATG4B, GNA11, RHBG, TTC31, ENTR1, IRS1, NFE2L2,
RPS12, RALGAPB, GAS2, KLC1, TAF1D, GSTT1, PAIP1, NUP160, CDCA4, PARP1, TPT1, RASSF1, UGT2B28, COMMD3, CDK5RAP1, KANK1, MARF1, PALS1, RPS3A, DECR1, DENR, CTNNB1, NDUFC1, UBE4B, PHB2
